Gene set: CPC006 A673 6H-aicar-10.0
Species: Homo sapiens
Database: Enrichr library LINCS L1000 Chem Pert
Set type: genes differentially expressed after treatment with a drug or compound
Resource: https://clue.io/

Up-regulated or higher (92):
- CAPZA2 (capping actin protein of muscle Z-line subunit alpha 2)
- SLC30A10 (solute carrier family 30 member 10)
- RAB11FIP2 (RAB11 family interacting protein 2)
- MFNG (MFNG O-fucosylpeptide 3-beta-N-acetylglucosaminyltransferase)
- KCNJ12 (potassium inwardly rectifying channel subfamily J member 12)
- CNPY2 (canopy FGF signaling regulator 2)
- NALF2 (NALCN channel auxiliary factor 2)
- H3C11 (H3 clustered histone 11)
- PWP1 (PWP1 homolog, endonuclein)
- IDS (iduronate 2-sulfatase)
- C10orf95 (chromosome 10 open reading frame 95)
- PNOC (prepronociceptin)
- SRPK3 (SRSF protein kinase 3)
- PAPPA2 (pappalysin 2)
- OGT (O-linked N-acetylglucosamine (GlcNAc) transferase)
- AKR7A3 (aldo-keto reductase family 7 member A3)
- ZWINT (ZW10 interacting kinetochore protein)
- TRPM3 (transient receptor potential cation channel subfamily M member 3)
- RFX1 (regulatory factor X1)
- MEST (mesoderm specific transcript)
- PSG3 (pregnancy specific beta-1-glycoprotein 3)
- ITGB4 (integrin subunit beta 4)
- SLC3A2 (solute carrier family 3 member 2)
- ATP6V0A2 (ATPase H+ transporting V0 subunit a2)
- ZWILCH (zwilch kinetochore protein)
- ZXDC (ZXD family zinc finger C)
- CFAP68 (cilia and flagella associated protein 68)
- SRC (SRC proto-oncogene, non-receptor tyrosine kinase)
- DNMT3A (DNA methyltransferase 3 alpha)
- ITIH4 (inter-alpha-trypsin inhibitor heavy chain 4)
- BBIP1 (BBSome interacting protein 1)
- SOD2 (superoxide dismutase 2)
- TAF6 (TATA-box binding protein associated factor 6)
- IL16 (interleukin 16)
- IL1R2 (interleukin 1 receptor type 2)
- CCNB1 (cyclin B1)
- SPINK2 (serine peptidase inhibitor Kazal type 2)
- ELL (elongation factor for RNA polymerase II)
- PLSCR2 (phospholipid scramblase 2)
- SLC22A1 (solute carrier family 22 member 1)
- BBS4 (Bardet-Biedl syndrome 4)
- PEBP1 (phosphatidylethanolamine binding protein 1)
- ADCY2 (adenylate cyclase 2)
- SERPINB13 (serpin family B member 13)
- ANXA2P1 (annexin A2 pseudogene 1)
- ZSCAN5A (zinc finger and SCAN domain containing 5A)
- NTRK2 (neurotrophic receptor tyrosine kinase 2)
- AAK1 (AP2 associated kinase 1)
- ASS1 (argininosuccinate synthase 1)
- ESYT1 (extended synaptotagmin 1)
- ATP6V1D (ATPase H+ transporting V1 subunit D)
- DNAI2 (dynein axonemal intermediate chain 2)
- ARID4B (AT-rich interaction domain 4B)
- CTDP1 (CTD phosphatase 1)
- PRX (periaxin)
- CLDN7 (claudin 7)
- SLC38A7 (solute carrier family 38 member 7)
- BTF3P11 (basic transcription factor 3 pseudogene 11)
- BUB1 (BUB1 mitotic checkpoint serine/threonine kinase)
- ETAA1 (ETAA1 activator of ATR kinase)
- MAP4K5 (mitogen-activated protein kinase kinase kinase kinase 5)
- NPAS2 (neuronal PAS domain protein 2)
- ATP5PF (ATP synthase peripheral stalk subunit F6)
- AGAP2 (ArfGAP with GTPase domain, ankyrin repeat and PH domain 2)
- SLC27A3 (solute carrier family 27 member 3)
- PLXNB1 (plexin B1)
- BHMT2 (betaine--homocysteine S-methyltransferase 2)
- EIF4B (eukaryotic translation initiation factor 4B)
- COQ8A (coenzyme Q8A)
- ATP6V1E1 (ATPase H+ transporting V1 subunit E1)
- ANXA2P2 (annexin A2 pseudogene 2)
- SLC29A1 (solute carrier family 29 member 1 (Augustine blood group))
- DNTTIP2 (deoxynucleotidyltransferase terminal interacting protein 2)
- MACF1 (microtubule actin crosslinking factor 1)
- NIPSNAP1 (nipsnap homolog 1)
- ZSWIM1 (zinc finger SWIM-type containing 1)
- SZRD1 (SUZ RNA binding domain containing 1)
- GOLGB1 (golgin B1)
- DLD (dihydrolipoamide dehydrogenase)
- STX1A (syntaxin 1A)
- AP1M2 (adaptor related protein complex 1 subunit mu 2)
- ARPC2 (actin related protein 2/3 complex subunit 2)
- MYCBP (MYC binding protein)
- CYP2C9 (cytochrome P450 family 2 subfamily C member 9)
- PLXNA1 (plexin A1)
- DNASE1L1 (deoxyribonuclease 1 like 1)
- PPP1R9A (protein phosphatase 1 regulatory subunit 9A)
- SLC38A6 (solute carrier family 38 member 6)
- DICER1 (dicer 1, ribonuclease III)
- ADRA1A (adrenoceptor alpha 1A)
- BAHCC1 (BAH domain and coiled-coil containing 1)
- CNPPD1 (cyclin Pas1/PHO80 domain containing 1)

Down-regulated or lower (50):
LSM5, WDR26, GRM1, KCNJ9, P2RY13, NPR2, CHRNB1, TRAPPC3, CEP97, ACAT2, STAMBP, NMT1, NOP14-AS1, CYP2A7P1, CREBZF, ZNF451, BIN3-IT1, FERMT2, CEACAM1, APOOL, MAGI1, ITSN2, NRXN2, DECR2, EIF3D,
MEAK7, KAT6B, AKT3, ALDH3A1, CALY, PSME4, EEF1A2, AKR1C3, DYRK2, IFT122, IMPG1, CCR9, IL13RA1, APOE, MOG, LMO4, BCLAF1, ARPC4, CIB2, PYCR3, ARMC1, FTSJ1, DPM3, ACO2, HCG4
